Organism: Homo sapiens
Source: Harmonizome dataset LINCS L1000 CMAP Signatures of Differentially Expressed Genes for Small Molecules
Set type: small molecule perturbation
Association: gene-small molecule associations by differential expression of gene following small molecule perturbation
Measurement: gene expression by L1000 assay

Increased expression (63):
- CFH (complement factor H)
- CPD (carboxypeptidase D)
- ASS1 (argininosuccinate synthase 1)
- MYC (MYC proto-oncogene, bHLH transcription factor)
- IARS1 (isoleucyl-tRNA synthetase 1)
- SEC24D (SEC24 homolog D, COPII component)
- SCD (stearoyl-CoA desaturase)
- IFRD1 (interferon related developmental regulator 1)
- SLC7A11 (solute carrier family 7 member 11)
- CTSS (cathepsin S)
- NUPR1 (nuclear protein 1, transcriptional regulator)
- THBS2 (thrombospondin 2)
- WIPI1 (WD repeat domain, phosphoinositide interacting 1)
- RARRES1 (retinoic acid receptor responder 1)
- PCK2 (phosphoenolpyruvate carboxykinase 2, mitochondrial)
- COL1A1 (collagen type I alpha 1 chain)
- EDEM1 (ER degradation enhancing alpha-mannosidase like protein 1)
- KLF6 (KLF transcription factor 6)
- PXDN (peroxidasin)
- VSIG4 (V-set and immunoglobulin domain containing 4)
- DDIT4 (DNA damage inducible transcript 4)
- SERP1 (stress associated endoplasmic reticulum protein 1)
- ARHGEF2 (Rho/Rac guanine nucleotide exchange factor 2)
- G0S2 (G0/G1 switch 2)
- WARS1 (tryptophanyl-tRNA synthetase 1)
- AGR2 (anterior gradient 2, protein disulphide isomerase family member)
- HERPUD1 (homocysteine inducible ER protein with ubiquitin like domain 1)
- MCL1 (MCL1 apoptosis regulator, BCL2 family member)
- ATF3 (activating transcription factor 3)
- U2AF1 (U2 small nuclear RNA auxiliary factor 1)
- KDM7A (lysine demethylase 7A)
- GFPT1 (glutamine--fructose-6-phosphate transaminase 1)
- ASNS (asparagine synthetase (glutamine-hydrolyzing))
- HMGCR (3-hydroxy-3-methylglutaryl-CoA reductase)
- LDLR (low density lipoprotein receptor)
- GADD45A (growth arrest and DNA damage inducible alpha)
- NUCB2 (nucleobindin 2)
- CD163 (CD163 molecule)
- TUFT1 (tuftelin 1)
- 1060P11.3
- FKBP14 (FKBP prolyl isomerase 14)
- HSPA13 (heat shock protein family A (Hsp70) member 13)
- PSAT1 (phosphoserine aminotransferase 1)
- VTCN1 (V-set domain containing T cell activation inhibitor 1)
- HMGCS1 (3-hydroxy-3-methylglutaryl-CoA synthase 1)
- DNAJC3 (DnaJ heat shock protein family (Hsp40) member C3)
- ATF4 (activating transcription factor 4)
- GARS1 (glycyl-tRNA synthetase 1)
- TSC22D3 (TSC22 domain family member 3)
- CHI3L1 (chitinase 3 like 1)
- LAMB1 (laminin subunit beta 1)
- SIK1 (salt inducible kinase 1)
- TRIB3 (tribbles pseudokinase 3)
- HMOX1 (heme oxygenase 1)
- DUSP5 (dual specificity phosphatase 5)
- MPZL2 (myelin protein zero like 2)
- NFIL3 (nuclear factor, interleukin 3 regulated)
- GPR87 (G protein-coupled receptor 87)
- CARS1 (cysteinyl-tRNA synthetase 1)
- UFM1 (ubiquitin fold modifier 1)
- DNAJC10 (DnaJ heat shock protein family (Hsp40) member C10)
- HSPA5 (heat shock protein family A (Hsp70) member 5)
- DDIT3 (DNA damage inducible transcript 3)

Decreased expression (19):
FKBP1B THAP11 ATF5 CA2 EFNB2 LBH TLCD3A IGHM PITPNC1 CD58 COL4A5 MXRA7 FABP5 GNG11 TPGS2 ATAD2 AKAP12 DCK ZNF586

Gene list: BRD-A38030642_-666_MCF7_6.0_h_10.0_um
